# maprotiline

Organism: Homo sapiens
Source: DSigDB
Evidence: expression signature from Connectivity Map microarrays

Up in MCF7 cells (26):
- MIR612 (microRNA 612)
- INSIG1 (insulin induced gene 1)
- GDF15 (growth differentiation factor 15)
- EGR1 (early growth response 1)
- SOX9 (SRY-box transcription factor 9)
- DUSP4 (dual specificity phosphatase 4)
- LPIN1 (lipin 1)
- SLC7A11 (solute carrier family 7 member 11)
- TRIM2 (tripartite motif containing 2)
- ISG20 (interferon stimulated exonuclease gene 20)
- IFIT1 (interferon induced protein with tetratricopeptide repeats 1)
- NEAT1 (nuclear paraspeckle assembly transcript 1)
- SQLE (squalene epoxidase)
- DDIT4 (DNA damage inducible transcript 4)
- MAFF (MAF bZIP transcription factor F)
- OASL (2'-5'-oligoadenylate synthetase like)
- ATF3 (activating transcription factor 3)
- MVD (mevalonate diphosphate decarboxylase)
- KLHL24 (kelch like family member 24)
- CCNG2 (cyclin G2)
- MSMO1 (methylsterol monooxygenase 1)
- HMGCS1 (3-hydroxy-3-methylglutaryl-CoA synthase 1)
- SLC2A6 (solute carrier family 2 member 6)
- SLCO4C1 (solute carrier organic anion transporter family member 4C1)
- HMGCR (3-hydroxy-3-methylglutaryl-CoA reductase)
- BHLHE40 (basic helix-loop-helix family member e40)

Up in PC3 cells (15):
FGFBP1 INSIG1 TRIB3 DENND3 NUPR1 GDF15 LDLR SQSTM1 IDI1 FDFT1 SCD HMGCS1 MSMO1 CHAC1 LPIN1
